Id4 KO mouse GSE25100 sample 647
Mus musculus, Enrichr library Gene Perturbations from GEO

Study: GSE25100
Set type: genes differentially expressed after knockdown, knockout, mutation or overexpression of the named gene
Resource: http://www.ncbi.nlm.nih.gov/geo/

Up-regulated or higher (262):
2900027M19Rik, Gm4354, Lrrn4, Ighg3, Chp2, Serpinc1, Mafb, Zbed6, Cpne9, Nrgn, Foxg1, Pou2af2, Lin7c, Gad1, Zfp626, Col14a1, AU043392, Pilrb1, Unc5cl, Sash1, Pilra, Hpgd, Vmn1r40, Ighg1, Ndrg1,
Tbrg3, Mrc1, S100a8, Ppp1r14bl, Gatm, BC005685, Pcsk1, Vapb, Tjp1, Unc13a, Gja1, Ifi27l2a, Actn1, Usp2, Clec1b, Cmbl, Pstpip2, Cldn34b2, Vstm4, Adgre1, Capsl, Slc34a1, C6, Sertm1, Stab2,
Fpr1, Sfxn3, Itgb5, Cbr2, Tmprss3, Trim47, Ptprm, Xist, Sgk1, Zfp146, Cd14, Sfxn2, Zfp982, Bex1, Hebp1, Fam162b, Atp6v0e2, Nyx, Ccr3, Lrg1, Mei1, Hcrtr2, Rpl17, Nop58, Adgre4,
C77798, Rps6kl1, 4930470H14Rik, Igh-VJ558, Pcolce2, Arl13a, C79999, Ptgs1, Fbxw28, Ifit1bl1, Gsta4, Max, Gpc1, Rad1, Tmem275, Gucy2e, Clec4d, Pkp4, Slc16a9, D8Ertd620e, C1qc, Slc45a3, Gm15848, Nat8f4, Papln,
Aff3, Crip2, Slfn4, Gpr176, Fah, Krtap19-9b, Rhox4e, Pcp4, Rab3b, Tcstv6a, B130055M24Rik, Cd163, Sorcs2, Sik1, Arl3, Slc40a1, Lrp4, Ubash3b, LOC102634034, Cep290, Hspa1a, Bend3, Kcnj16, LOC433053, Extl1,
Igf1, Mcu, Dmxl2, Tfap4, Ltf, Ddit4, Hcar2, Cd3g, Nog, Ear2, Chil3, Fstl1, Akr1b7, Ifi202b, Ubtd2, Vwf, Prss23, Gm19605, Nudt21, A430093F15Rik, Phxr2, Clec4n, Prcd, Zfp960, Ighg,
E030047P09Rik, Pigr, Akap12, Lmcd1, Hmox1, Trf, Rab20, Fam241b, Spic, Eml2, Paip1, Csf3r, Zfp82, Serpinb6a, Rnf122, Olfm4, Onecut3, Gfra2, Acot1, Ankrd45, Pla2g15, Adamdec1, Ccr1, Ngp, Epb41l3,
Mrpl33, Abcc3, Treml4, Clec4a2, A130040G06RIK, Prom1, Zfp64, Ahr, Ifi44, Depdc7, Fcgrt, Nr1h3, Ca13, Rgs13, B3galnt1, C1qa, C85403, Ephx1, Mpzl1, Kcnj10, Slc11a1, 1110018N20Rik, Il18, BC034902, 5430434F05Rik,
S100a9, Mertk, Tg, Kif26a, Cldnd2, Fcna, Gsto1, Hspa1b, Cd68, Ccl17, Sord, Gsc, Clec2d, Tspyl4, Apoe, Hes2, Tspan4, Csf1r, Pdgfc, Camp, Vcam1, Ccn5, Tfec, Whrn, LOC100504841,
Tefm, Crmp1, Cwc22, C330018D20Rik, Tmem154, Hspb1, Endou, Khdrbs3, Rapgef3, Laptm4b, Lpl, Il18bp, Zfp317, Adm, Tnfsf13, C1qb, Creg1, Cenpv, P2ry13, A030007N12Rik, Gm6030, Gpx8, Fzd6, Izumo1r, Siglece,
Tmem51, Slc39a2, Il6ra, Actr3b, Aif1, Fpr2, Ift70a1, Lmo7, Timd4, Cd5l, Klhl41, Treml6

Down-regulated or lower (338):
1110004M10Rik, 130004C03, 1810073G21Rik, 2310035P21Rik, 2310058N22Rik, 2310079F09Rik, 2610030P05Rik, 2610202C22Rik, 2810043O03Rik, 2810455B08Rik, 3830408D07Rik, 4633402D09Rik, 4833412E19Rik, 4833423F13Rik, 4833438C02Rik, 4930481A15Rik, 4931430N09Rik, 4933411D12Rik, 4933430N04Rik, 4933440J02Rik, 5033418A18Rik, 5033423O07Rik, 5330403D14Rik, 5330406M23Rik, 5530402H23Rik,
5730453C05Rik, 5830400J07Rik, 5830407P18Rik, 5830411K21RIK, 5830456J23Rik, 5930436O19Rik, 6030451C04Rik, 6330407A03Rik, 6330417A16Rik, 6430537I21Rik, 6530406A20Rik, 8030494B02RIK, 9030425P06Rik, 9130002K18Rik, 9130004J05Rik, 9130009I01Rik, 9230108I15Rik, 9430087N24Rik, 9530053H05Rik, 9630019E01Rik, 9930017N22Rik, 9930024M15Rik, 9930031P18Rik, A130001G05Rik, A130010C12Rik,
A130012E19Rik, A130064L14RIK, A430081F14RIK, A430102J17Rik, A430108E01RIK, A530030E21Rik, A630081D01Rik, AA407175, Abcb1a, Abcg2, Abhd18, Acvr2a, Adam23, Adam8, Adgrg5, Adss1, Agtr1a, Ahnak2, Ahsp, AI131651, AL023008, Alas2, Aldh1a1, Alpk2, Amy1,
Amy2a4, Ankrd34b, Apobec3, Apol7c, Apol8, Aqp1, Arhgef6, Atf3, AU014876, AU015263, AU015603, AU021001, AW046287, AW555355, AW556556, B230117O15Rik, B230214N19Rik, B230214O09Rik, B230334L07Rik, B4galt4, B830007D08Rik, B830008J18RIK, B930025B16Rik, Batf3, BB045044,
BB144871, BB163080, Bckdhb, Bmp2, Bpgm, Brf1, Btnl10, C130015C19, C130034I24Rik, C130051F05Rik, C130068B02Rik, C230037E05RIK, C230085N15Rik, C430003N24Rik, C77626, C78024, C78441, C79562, Ca1, Ca2, Cacnb3, Cpb1, Cbx6, Cbx7, Ccdc122,
Ccdc88c, Ccl3, Ccl4, Ccl9, Cd177, Cd209a, Cd209d, Cd7, Cdc14b, Cdr2, Cel, Cela2a, Cela3b, Cep295, Ces2g, Cfap96, Ciart, Cldn10, Cldn13, Clec10a, Clps, Cnr1, Cpa1, Csf2rb2, Ctrb1,
Ctrc, Ctrl, Ctse, Ctso, Cyp27a1, Cyp4f16, Cypt1, D130062J21Rik, D17Ertd165e, D19Ertd409e, D1Ertd564e, D1Ertd75e, D230019N24Rik, D230044B12Rik, D2Ertd612e, D3Wsu106e, D430013B06RIK, D430033H22Rik, D530037H12Rik, D5Ertd121e, D5Ertd798e, D5Wsu152e, D730005E14Rik, D7Ertd443e, D830016K09Rik,
D930050J11, D9Wsu90e, Dcp2, Ddx3y, Dep1, Dnmbp, Dyrk3, E030016H06Rik, E030024N20Rik, E230008O15Rik, E230013L22Rik, E430022K19Rik, Edem3, Eif2s3y, Emilin2, Eps8l1, Erbin, Ermap, Fbxw13, Fcho2, Flt3, Fn3krp, Fosb, Gata1, Gm10482,
Gm12669, Gm19313, Gm19929, GM20120, GM20215, Gm4274, Gm8221, Gpm6a, Gpr132, Gpr31b, Gramd2b, Grk3, Gypa, Havcr2, Hba-a2, Hbb-b1, Hbb-b2, Hemgn, Icam4, Ifi213, Igha, Ighg2b, Il18r1, Il9r, IMAGE:619641,
Itgax, Kdm5d, Kel, Klf1, Klra17, Lacc1, LOC100038947, LOC100503146, LOC100503214, LOC102633530, LOC552906, LOC553089, LOC640746, Mansc1, Mc5r, Mcpt8, Mex3c, Mir1931, Mmp12, Mx2, Myef2, Mysm1, Naip6, Nalf1, Nbea,
Neat1, Neb, Neto2, Nfe2, Nr4a1, P2ry14, P2ry6, Pcdhb9, Pde7a, Pdia5, Phxr4, Pim1, Plcxd2, Pnlip, Pnliprp1, Poln, Pou6f1, Ppic, Ppp1r14a, Prkar2a, Prss2, Prss3b, Prss52, Cap1, Ptpro,
Rapgef5, Reg1, Rhag, Rhd, Rnd3, Rps19, Rsad2, S100a4, S100a6, Samd11, Scmh1, Shroom4, Shtn1, Siglech, Slamf8, Slc18a2, Slc18b1, Slc26a10, Slc38a5, Slc4a1, Slfn10, Snca, Snx32, Spink5, Spta1,
Ssbp2, Stbd1, Stra6l, Syce1, Tal1, Tbc1d8, Tedc1, Tent5c, Terb1, Tex11, Timmdc1, Tlr3, Tmcc2, Tmem121, Tmem14c, Tmem267, Tnfrsf17, Trim10, Trim30b, Trim36, Trps1, Try5, Tspan33, Tspoap1, Uty,
Vmn2r96, Vwa3b, Xcr1, Xkr6, Zc2hc1a, Zdhhc23, Zfp386, Zfp429, Zfp600, Zfp69, Zfp938, Zfp979, Zg16
